MGS1477 Murine skel muscle collagen induced arthritis 30mpkg prednisolone treated v WT E-MTAB-1765
Mus musculus, Enrichr library SysMyo Muscle Gene Sets

Study: E-MTAB-1765
Set type: genes differentially expressed in disease samples or models against controls
Resource: http://sys-myo.rhcloud.com/

Up-regulated or higher (125):
- 2310030G06Rik (RIKEN cDNA 2310030G06 gene)
- 5033430I15Rik (RIKEN cDNA 5033430I15 gene)
- 9330159F19Rik (RIKEN cDNA 9330159F19 gene)
- A430046D13Rik (Riken cDNA A430046D13 gene)
- Abcb1b (ATP-binding cassette, sub-family B member 1B)
- Acadl (acyl-Coenzyme A dehydrogenase, long-chain)
- Akr1a1 (aldo-keto reductase family 1, member A1)
- Aldh1a1 (aldehyde dehydrogenase family 1, subfamily A1)
- Ankrd12 (ankyrin repeat domain 12)
- Apoh (apolipoprotein H)
- Armcx4 (armadillo repeat containing, X-linked 4)
- Art3 (ADP-ribosyltransferase 3)
- Art5 (ADP-ribosyltransferase 5)
- Bdnf (brain derived neurotrophic factor)
- Bex1 (brain expressed X-linked 1)
- Bmpr1a (bone morphogenetic protein receptor, type 1A)
- Casq2 (calsequestrin 2)
- Cbfb (core binding factor beta)
- Ccnyl1 (cyclin Y-like 1)
- Cdkal1 (CDK5 regulatory subunit associated protein 1-like 1)
- Clec2d (C-type lectin domain family 2, member d)
- Cox6a2 (cytochrome c oxidase subunit 6A2)
- Crip1 (cysteine-rich protein 1)
- Ctsl (cathepsin L)
- Cxxc5 (CXXC finger 5)
- Dbi (diazepam binding inhibitor)
- Derl1 (Der1-like domain family, member 1)
- Dleu2 (deleted in lymphocytic leukemia, 2)
- Dtna (dystrobrevin alpha)
- Dusp14 (dual specificity phosphatase 14)
- Dusp26 (dual specificity phosphatase 26)
- Ebf1 (early B cell factor 1)
- Egf (epidermal growth factor)
- Hlf (HLF transcription factor, PAR bZIP family)
- Erlin1 (ER lipid raft associated 1)
- Fgf20 (fibroblast growth factor 20)
- Fli1 (Fli1 proto-oncogene, ETS transcription factor)
- Gdnf (glial cell line derived neurotrophic factor)
- Gm9794 (predicted pseudogene 9794)
- Gnmt (glycine N-methyltransferase)
- Gpd2 (glycerol phosphate dehydrogenase 2, mitochondrial)
- Gusb (glucuronidase, beta)
- H19 (H19, imprinted maternally expressed transcript)
- Hamp2 (hepcidin antimicrobial peptide 2)
- Hmgn5 (high-mobility group nucleosome binding domain 5)
- Homer2 (homer scaffolding protein 2)
- Impdh2-ps (inosine monophosphate dehydrogenase 2, pseudogene)
- Irs1 (insulin receptor substrate 1)
- Klk1b26 (kallikrein 1-related petidase b26)
- Lamp2 (lysosomal-associated membrane protein 2)
- Lcn2 (lipocalin 2)
- Lig1 (ligase I, DNA, ATP-dependent)
- Lims1 (LIM and senescent cell antigen-like domains 1)
- Lmbr1 (limb region 1)
- Lrg1 (leucine-rich alpha-2-glycoprotein 1)
- Lrp4 (low density lipoprotein receptor-related protein 4)
- Lsm3 (LSM3 homolog, U6 small nuclear RNA and mRNA degradation associated)
- Mcam (melanoma cell adhesion molecule)
- Meox2 (mesenchyme homeobox 2)
- Mllt3 (myeloid/lymphoid or mixed-lineage leukemia; translocated to, 3)
- Mmd (monocyte to macrophage differentiation-associated)
- Mtdh (metadherin)
- Myh10 (myosin, heavy polypeptide 10, non-muscle)
- Nabp1 (nucleic acid binding protein 1)
- Nedd9 (neural precursor cell expressed, developmentally down-regulated gene 9)
- Nr1d2 (nuclear receptor subfamily 1, group D, member 2)
- Oard1 (O-acyl-ADP-ribose deacylase 1)
- Opn1mw (opsin 1 (cone pigments), medium-wave-sensitive (color blindness, deutan))
- Orm1 (orosomucoid 1)
- Orm3 (orosomucoid 3)
- Osbpl3 (oxysterol binding protein-like 3)
- Parp4 (poly (ADP-ribose) polymerase family, member 4)
- Pdcd4 (programmed cell death 4)
- Pgpep1l (pyroglutamyl-peptidase I-like)
- Pla2g12a (phospholipase A2, group XIIA)
- Plet1os (placenta expressed transcript 1, opposite strand)
- Pnmt (phenylethanolamine-N-methyltransferase)
- Pnrc2 (proline-rich nuclear receptor coactivator 2)
- Ppargc1b (peroxisome proliferative activated receptor, gamma, coactivator 1 beta)
- Pxmp2 (peroxisomal membrane protein 2)
- Rarb (retinoic acid receptor, beta)
- Rhpn2 (rhophilin, Rho GTPase binding protein 2)
- Rnf145 (ring finger protein 145)
- Rock2 (Rho-associated coiled-coil containing protein kinase 2)
- Rpia (ribose 5-phosphate isomerase A)
- Sacm1l (SAC1 suppressor of actin mutations 1-like (yeast))
- Saraf (store-operated calcium entry-associated regulatory factor)
- Sdf4 (stromal cell derived factor 4)
- Selenbp1 (selenium binding protein 1)
- Serp1 (stress-associated endoplasmic reticulum protein 1)
- Serpinb6a (serine (or cysteine) peptidase inhibitor, clade B, member 6a)
- Sfxn3 (sideroflexin 3)
- Sh3rf2 (SH3 domain containing ring finger 2)
- Slc2a3 (solute carrier family 2 (facilitated glucose transporter), member 3)
- Slc30a1 (solute carrier family 30 (zinc transporter), member 1)
- Slc5a6 (solute carrier family 5 (sodium-dependent vitamin transporter), member 6)
- Slc6a6 (solute carrier family 6 (neurotransmitter transporter, taurine), member 6)
- Slc7a10 (solute carrier family 7 (cationic amino acid transporter, y+ system), member 10)
- Slc8a3 (solute carrier family 8 (sodium/calcium exchanger), member 3)
- Slco5a1 (solute carrier organic anion transporter family, member 5A1)
- Slmap (sarcolemma associated protein)
- Spata6l (spermatogenesis associated 6 like)
- Srebf1 (sterol regulatory element binding transcription factor 1)
- Srsf7 (serine and arginine-rich splicing factor 7)
- Ssr3 (signal sequence receptor, gamma)
- Stard3 (StAR related lipid transfer domain containing 3)
- Stard7 (StAR related lipid transfer domain containing 7)
- Stt3b (STT3, subunit of the oligosaccharyltransferase complex, homolog B (S. cerevisiae))
- Tbc1d4 (TBC1 domain family, member 4)
- Tceal7 (transcription elongation factor A (SII)-like 7)
- Tceal8 (transcription elongation factor A (SII)-like 8)
- Timeless (timeless circadian clock 1)
- Tmem100 (transmembrane protein 100)
- Tmem38b (transmembrane protein 38B)
- Tnfrsf19 (tumor necrosis factor receptor superfamily, member 19)
- Tnnt2 (troponin T2, cardiac)
- Tpx2 (TPX2, microtubule-associated)
- Traf3ip2 (TRAF3 interacting protein 2)
- Trappc4 (trafficking protein particle complex 4)
- Tspan13 (tetraspanin 13)
- Tubb5 (tubulin, beta 5 class I)
- Uba2 (ubiquitin-like modifier activating enzyme 2)
- Vtn (vitronectin)
- Xpo1 (exportin 1)
- Zcchc24 (zinc finger, CCHC domain containing 24)
